BRD-K45142472
Homo sapiens, Harmonizome dataset LINCS L1000 CMAP Chemical Perturbation Consensus Signatures

Set type: small molecule perturbation
Association: gene-small molecule associations by differential expression of gene following small molecule perturbation
Measurement: gene expression by L1000 assay

Increased expression (190):
FUBP3, SMC5, TRDMT1, SOCS5, FZD7, CLASP2, CHUK, SHQ1, VCAM1, CLCN4, VAPA, UBP1, RNASEH2B, PDE5A, PUS7L, FYB1, ERCC6L, CEP70, CDK8, PTTG3P, SIKE1, AP1AR, UBE2D3, TOR1AIP1, STRAP,
CDC40, APOBEC3B, METTL4, ARB2A, APOOL, ADNP2, ISCA1, MTHFD2L, TMEM38B, GLOD4, P3H2, PRPF38B, P4HA1, STAC, HAUS3, DHX29, CLCN5, BLTP3B, TRMT1L, CDC73, C9orf40, LDLRAD4, BNIP3, MFAP3, CDC27,
TEAD1, PARK7, BCKDHB, AIMP1, PDSS2, ELF2, TSPYL4, ARF4, MAPRE1, SLC25A36, IGFBP7, ZMYM4, BIRC2, TMEM131L, MILR1, CPB1, AGO3, UBR2, ARHGEF9, C1orf54, ZNF257, CAT, IMPA1, IMPACT, PKN2,
ADGRL4, CLEC4A, NSL1, ZNF442, NDUFA5, STXBP3, GLS, MBNL1, GPR183, FGL2, KAT2B, ACADSB, CLK4, IAPP, TRIM23, PTP4A1, RSBN1, LCP1, LIN7C, KCNK3, SLC14A1, CXCL9, ERI2, TRAPPC11, NECAP1,
TRAT1, MS4A6A, COX7A2L, DBT, APPL1, TMED7, CXCL13, TFEC, PIGK, GCNT2, NAV3, NAA50, RBL1, SNX3, NHLRC2, LRP6, SMAD5, GLUD1, SELPLG, UBB, CEP104, PPAT, SNRPN, MOSPD1, ZBED8,
CD2AP, CNGB1, MMP1, SMIM2, PCF11, SCARF1, PIK3C3, LIAS, NUDT15, MOCS2, HMGN4, POU4F2, DCAF16, BTBD1, CSRP2, MTMR6, SBNO1, WRN, EGOT, DEPDC1, RSU1, HOXA1, WDCP, NACA2, CDC7,
DSCC1, ITGA8, ATP5F1A, PPP1R12A, DLEU1, FAM114A2, SLC34A1, NEK4, GMFG, SGCB, PWAR5, NRAP, MYBPC2, CDK1, CHFR, KLF9, MORF4L1, HES1, LUZP2, RCAN1, UBAC1, ENPP4, OGFRL1, MYL12B, NDUFAF7,
ACTR6, HMGB2, MARK1, DIABLO, TGDS, CARD9, ACTR3, LMOD1, ENOX2, POLB, SYCP2, ZFX, RAB33B, NCF4, CLEC7A

Decreased expression (241):
SOX4, PLCG1, INF2, SPTBN2, PAFAH1B3, CACNB3, ADGRG1, KMT2A, UNC119, RGCC, UNC93B1, ENTPD6, BAZ2A, PYGB, KDM4B, ADAP1, SFTPA2, PCIF1, PICK1, SLC35H1, ARHGEF16, PRKD2, SETD5, SNED1, EPS8L3,
COG4, ITGB4, GPR153, CSK, EPHB4, PMEPA1, GABRE, EDN1, ZNF446, FMR1, IL22RA1, AHNAK2, GABPB1, ECH1, CTSD, LRRC41, DTX4, ANKLE2, AKR1C3, SLC3A1, SEMA3C, TRPC4AP, MMP24, DHX58, NUP210,
KLF6, SPTLC2, CHODL, GCNT3, LSR, ANGPTL4, PRPF31, SLC19A3, CLIP3, BDH1, RGS6, H2BC12, CAMK1D, CLN6, SMG9, DGAT1, GJC2, CARM1, SLC67A1-AS, COL17A1, LAMTOR2, DBNDD1, TSPAN3, PPP5C, SYN1,
CBLC, RUFY2, RNF185, ATXN2, BLVRA, CABP5, SCEL, BNC2, ADRM1, HNRNPF, HDAC11, CUEDC1, CRYBB2P1, TNFRSF13B, PIGT, KLK10, SCRIB, RASSF7, PLXNB1, SFTPB, CSNK1E, GDF10, EVPL, BICRA, MNMIP1,
LY6E, RPL29, RRP1, FARP2, TMEM74B, C1orf35, RPL19, GRIA1, ZMYND8, FCRL2, EMX1, ISYNA1, SLC35C1, ST14, TMEM8B, SRPX2, PSMD1, PRKCD, AATF, MMP14, MAPK3, CD70, ATP2B2, MPST, CLN3,
GUCY2C, MICAL3, CEP170B, FUT6, MISP, CPTP, OPHN1, NOS1AP, CLUHP3, IL22, MC5R, EDC3, OSBPL3, KRT83, ARID1A, ABI2, CLDN17, MYO1A, LRFN3, PPDPF, KIF5A, TSEN34, CPSF1, MPZ, RTEL1,
GORASP2, CNOT3, SH3GL3, TOP6BL, ITGB5, HSP90B2P, SMAGP, ELAVL1, OR10H2, AAAS, TCF3, DNM1, PEX2, ZNF428, NOP53, HMOX2, UCKL1, PCBD1, PALM, MYO15B, RPL10A, LRRC42, TBX1, NUP188, TMEM94,
PRRC2A, GJA5, TPSD1, PIK3R2, MGLL, HEATR1, JAK3, HKDC1, CHRNA6, TUBB2A, CTNNBL1, TPRA1, GPR161, RHBDF2, GJB5, LORICRIN, CGB3, CLDN3, STX1A, ZNF706, MXD4, LRP3, GRK4, TRAM2, CIC,
AOC1, XRCC1, APOL2, PGBD5, GSTP1, COL7A1, MYBL2, SLC6A20, KIF13B, CAMK2A, MYO1E, GRINA, SF3B4, DHX30, HDAC9, ARHGDIG, IGF1R, TTC9, IMPDH1, NUDC, DTX2, CLTB, CERS2, EPN1, VILL,
PCNX1, ZNF629, SFTPC, KDELR1, HSF1, AKT1, PORCN, ARAF, MGAT3, MRPL16, NUP62, TNFSF14, TMCC1, CAPN5, SERPINA1, OSBPL7
